Set: BRD-K65182930_NVP-AUY922_HA1E_24_h_0.04_um
Species: Homo sapiens
Database: Harmonizome dataset LINCS L1000 CMAP Signatures of Differentially Expressed Genes for Small Molecules
Set type: small molecule perturbation
Association: gene-small molecule associations by differential expression of gene following small molecule perturbation
Measurement: gene expression by L1000 assay

Increased expression (74):
HSD17B11, CITED2, PROM1, GNAL, AKR1C1, RFNG, EPHA4, DAPK1, BBX, DHDDS, AKAP9, PFDN5, CYB561, HSPA1A, FHL1, YIPF3, MAOA, YKT6, GABARAPL1, TMT1A, PTPRN2, WFS1, SLC2A10, C1QB, LTF,
C4BPA, TSPYL5, LITAF, TSPAN13, AQP1, SFTPA2, GFPT1, GDPD5, SFTPC, HSPH1, GLUL, 1060P11.3, DCN, RAP1GAP, CEBPD, EPAS1, SLC6A14, ECHDC2, C1orf54, EIF4B, CCDC28A, A2M, AURKA, RGS2, PIK3R3,
MTUS1, FXR1, SULT1A1, MYBPC1, RGS5, MGP, HSP90AB1, HPGD, FGFR2, PCDH17, PCP4, TMEM97, HLA-E, HSPD1, GCC2, DDIT4, UCP2, FRY, COL3A1, CD14, PCYOX1, STOM, RGS1, LDB2

Decreased expression (115):
- ABL1 (ABL proto-oncogene 1, non-receptor tyrosine kinase)
- ACOT9 (acyl-CoA thioesterase 9)
- ADAM12 (ADAM metallopeptidase domain 12)
- ADM (adrenomedullin)
- AMDHD2 (amidohydrolase domain containing 2)
- AMIGO2 (adhesion molecule with Ig like domain 2)
- ANPEP (alanyl aminopeptidase, membrane)
- AOX1 (aldehyde oxidase 1)
- ARL4A (ARF like GTPase 4A)
- ATP5MC1 (ATP synthase membrane subunit c locus 1)
- AXL (AXL receptor tyrosine kinase)
- BIRC2 (baculoviral IAP repeat containing 2)
- BNIP3 (BCL2 interacting protein 3)
- CCL2 (C-C motif chemokine ligand 2)
- CCN1 (cellular communication network factor 1)
- CCN2 (cellular communication network factor 2)
- CD24 (CD24 molecule)
- CDH2 (cadherin 2)
- CFLAR (CASP8 and FADD like apoptosis regulator)
- CNIH4 (cornichon family member 4)
- CNN3 (calponin 3)
- COMP (cartilage oligomeric matrix protein)
- CXCL12 (C-X-C motif chemokine ligand 12)
- CYP1B1 (cytochrome P450 family 1 subfamily B member 1)
- DDX39A (DExD-box helicase 39A)
- DPYSL3 (dihydropyrimidinase like 3)
- DSP (desmoplakin)
- DUSP10 (dual specificity phosphatase 10)
- DUSP5 (dual specificity phosphatase 5)
- EGR1 (early growth response 1)
- EIF1AX (eukaryotic translation initiation factor 1A X-linked)
- ELK3 (ETS transcription factor ELK3)
- EMP1 (epithelial membrane protein 1)
- EPHA2 (EPH receptor A2)
- EPHB2 (EPH receptor B2)
- FAM216A (family with sequence similarity 216 member A)
- FBN1 (fibrillin 1)
- FOSL1 (FOS like 1, AP-1 transcription factor subunit)
- HBEGF (heparin binding EGF like growth factor)
- ID1 (inhibitor of DNA binding 1)
- IER2 (immediate early response 2)
- IER3 (immediate early response 3)
- IFI27 (interferon alpha inducible protein 27)
- IGFBP3 (insulin like growth factor binding protein 3)
- IL32 (interleukin 32)
- INHBA (inhibin subunit beta A)
- INSIG1 (insulin induced gene 1)
- ISG15 (ISG15 ubiquitin like modifier)
- ITGA6 (integrin subunit alpha 6)
- ITGAE (integrin subunit alpha E)
- ITGAV (integrin subunit alpha V)
- JAG1 (jagged canonical Notch ligand 1)
- KLF10 (KLF transcription factor 10)
- KRT6B (keratin 6B)
- LDLR (low density lipoprotein receptor)
- LIF (LIF interleukin 6 family cytokine)
- LMCD1 (LIM and cysteine rich domains 1)
- LOX (lysyl oxidase)
- LOXL1 (lysyl oxidase like 1)
- MAMLD1 (mastermind like domain containing 1)
- MAP1B (microtubule associated protein 1B)
- MAP7 (microtubule associated protein 7)
- MARCKS (myristoylated alanine rich protein kinase C substrate)
- MCL1 (MCL1 apoptosis regulator, BCL2 family member)
- MFAP5 (microfibril associated protein 5)
- MMP3 (matrix metallopeptidase 3)
- MT2A (metallothionein 2A)
- MYBL1 (MYB proto-oncogene like 1)
- MYC (MYC proto-oncogene, bHLH transcription factor)
- NEDD4 (NEDD4 E3 ubiquitin protein ligase)
- NFKBIA (NFKB inhibitor alpha)
- NRG1 (neuregulin 1)
- PALLD (palladin, cytoskeletal associated protein)
- PDGFC (platelet derived growth factor C)
- PDGFD (platelet derived growth factor D)
- PDGFRA (platelet derived growth factor receptor alpha)
- PDLIM2 (PDZ and LIM domain 2)
- PHLDA1 (pleckstrin homology like domain family A member 1)
- PHLDA2 (pleckstrin homology like domain family A member 2)
- PLAT (plasminogen activator, tissue type)
- PLAU (plasminogen activator, urokinase)
- POLD4 (DNA polymerase delta 4, accessory subunit)
- POP5 (POP5 ribonuclease P/MRP subunit)
- PRKCA (protein kinase C alpha)
- PRMT1 (protein arginine methyltransferase 1)
- PTX3 (pentraxin 3)
- ROBO1 (roundabout guidance receptor 1)
- RRAS2 (RAS related 2)
- RRS1 (regulator of ribosome synthesis 1)
- RUVBL1 (RuvB like AAA ATPase 1)
- S100A2 (S100 calcium binding protein A2)
- SAMD4A (sterile alpha motif domain containing 4A)
- SEMA3C (semaphorin 3C)
- SERPINB2 (serpin family B member 2)
- SERPINE1 (serpin family E member 1)
- SERPINE2 (serpin family E member 2)
- SERTAD2 (SERTA domain containing 2)
- SFN (stratifin)
- SLC2A5 (solute carrier family 2 member 5)
- SLC39A14 (solute carrier family 39 member 14)
- SNAI2 (snail family transcriptional repressor 2)
- SOX4 (SRY-box transcription factor 4)
- SOX9 (SRY-box transcription factor 9)
- TAX1BP3 (Tax1 binding protein 3)
- TGFA (transforming growth factor alpha)
- TGFBI (transforming growth factor beta induced)
- THBS1 (thrombospondin 1)
- TIMM8B (translocase of inner mitochondrial membrane 8 homolog B)
- TM4SF1 (transmembrane 4 L six family member 1)
- TNC (tenascin C)
- TNFRSF12A (TNF receptor superfamily member 12A)
- TPM1 (tropomyosin 1)
- TUBB2A (tubulin beta 2A class IIa)
- UPP1 (uridine phosphorylase 1)
- VCAN (versican)
